Organism: Homo sapiens
Source: Harmonizome dataset Tahoe Therapeutics Tahoe 100M Perturbation Atlas
Set type: drug perturbation
Association: gene-drug perturbation associations by differential expression of gene following drug perturbation
Measurement: gene expression by RNA-seq

Increased expression (100):
- MDM2 (MDM2 proto-oncogene)
- DSPP (dentin sialophosphoprotein)
- LMO7 (LIM domain 7)
- KRT8 (keratin 8)
- MON2 (MON2 regulator of endosome-to-Golgi trafficking)
- DERA (deoxyribose-phosphate aldolase)
- ASCC3 (activating signal cointegrator 1 complex subunit 3)
- KITLG (KIT ligand)
- PPP2R2A (protein phosphatase 2 regulatory subunit Balpha)
- FAM13A (family with sequence similarity 13 member A)
- HSP90AB1 (heat shock protein 90 alpha family class B member 1)
- ANKRD11 (ankyrin repeat domain 11)
- KIAA1217 (KIAA1217)
- ZFAND3 (zinc finger AN1-type containing 3)
- HNRNPA1 (heterogeneous nuclear ribonucleoprotein A1)
- REV3L (REV3 like, DNA directed polymerase zeta catalytic subunit)
- HSP90B1 (heat shock protein 90 beta family member 1)
- RPS12 (ribosomal protein S12)
- NPM1 (nucleophosmin 1)
- TTC3 (tetratricopeptide repeat domain 3)
- GDF15 (growth differentiation factor 15)
- AREG (amphiregulin)
- GOLGA4 (golgin A4)
- MED13L (mediator complex subunit 13L)
- RAB1A (RAB1A, member RAS oncogene family)
- PCBP2 (poly(rC) binding protein 2)
- EEF1A1 (eukaryotic translation elongation factor 1 alpha 1)
- PSME4 (proteasome activator subunit 4)
- MACF1 (microtubule actin crosslinking factor 1)
- GFPT1 (glutamine--fructose-6-phosphate transaminase 1)
- RBM39 (RNA binding motif protein 39)
- FAT1 (FAT atypical cadherin 1)
- DDB2 (damage specific DNA binding protein 2)
- SDC4 (syndecan 4)
- EIF4A2 (eukaryotic translation initiation factor 4A2)
- MBNL2 (muscleblind like splicing regulator 2)
- CALR (calreticulin)
- B2M (beta-2-microglobulin)
- ACTG1 (actin gamma 1)
- FDXR (ferredoxin reductase)
- EPS8 (EGFR pathway substrate 8, signaling adaptor)
- APP (amyloid beta precursor protein)
- DSCAM (DS cell adhesion molecule)
- YBX3 (Y-box binding protein 3)
- PUM2 (pumilio RNA binding family member 2)
- EREG (epiregulin)
- ETNK1 (ethanolamine kinase 1)
- KMT2C (lysine methyltransferase 2C)
- PRAG1 (PEAK1 related, kinase-activating pseudokinase 1)
- TNFRSF10B (TNF receptor superfamily member 10b)
- SERPINB5 (serpin family B member 5)
- ZC3HAV1 (zinc finger CCCH-type containing, antiviral 1)
- SEC31A (SEC31 homolog A, COPII component)
- CTNNB1 (catenin beta 1)
- PABPC1 (poly(A) binding protein cytoplasmic 1)
- SPAG9 (sperm associated antigen 9)
- MYL6 (myosin light chain 6)
- OGA (O-GlcNAcase)
- WDR45B (WD repeat domain 45B)
- KDM3A (lysine demethylase 3A)
- LAMA4 (laminin subunit alpha 4)
- KDM6A (lysine demethylase 6A)
- GADD45A (growth arrest and DNA damage inducible alpha)
- DYRK1A (dual specificity tyrosine phosphorylation regulated kinase 1A)
- RBPJ (recombination signal binding protein for immunoglobulin kappa J region)
- TMSB4X (thymosin beta 4 X-linked)
- EIF4B (eukaryotic translation initiation factor 4B)
- PPM1D (protein phosphatase, Mg2+/Mn2+ dependent 1D)
- RPS3 (ribosomal protein S3)
- TPM3 (tropomyosin 3)
- CANX (calnexin)
- EXT1 (exostosin glycosyltransferase 1)
- CDC50A (cell division cycle 50 P4-ATPase accessory subunit A)
- RPL26 (ribosomal protein L26)
- TRIM24 (tripartite motif containing 24)
- GSK3B (glycogen synthase kinase 3 beta)
- KMT2E (lysine methyltransferase 2E (inactive))
- RPS8 (ribosomal protein S8)
- LAMB3 (laminin subunit beta 3)
- ZSWIM6 (zinc finger SWIM-type containing 6)
- P4HB (prolyl 4-hydroxylase subunit beta)
- BZW1 (basic leucine zipper and W2 domains 1)
- FHIP1A (FHF complex subunit HOOK interacting protein 1A)
- GRB10 (growth factor receptor bound protein 10)
- RPL7 (ribosomal protein L7)
- WAC (WW domain containing adaptor with coiled-coil)
- AHNAK (AHNAK nucleoprotein)
- WDR43 (WD repeat domain 43)
- GBE1 (1,4-alpha-glucan branching enzyme 1)
- SHROOM3 (shroom family member 3)
- LRRC1 (leucine rich repeat containing 1)
- MARCHF6 (membrane associated ring-CH-type finger 6)
- MYH9 (myosin heavy chain 9)
- ZNF654 (zinc finger protein 654)
- EIF3A (eukaryotic translation initiation factor 3 subunit A)
- IARS1 (isoleucyl-tRNA synthetase 1)
- PSTPIP2 (proline-serine-threonine phosphatase interacting protein 2)
- OSBPL3 (oxysterol binding protein like 3)
- PARD3 (par-3 family cell polarity regulator)
- PPP1R15A (protein phosphatase 1 regulatory subunit 15A)

Decreased expression (100):
GAPDH, SLC12A2, NPSR1, MUC6, TNS4, TXNIP, PHLDA1, TMSB10, NALF1, ATP1B1, CADPS, NDRG1, MUC5AC, RNF43, GPRC5A, EZR, FTH1, FTL, ITPR2, PPARG, FHIT, H1-0, CEMIP, CALB1, HMGA1,
MUC17, SERPINB1, CD55, SNTB1, CENPF, PKP2, PRSS3, DIAPH2, LGALS4, TRIM2, EGR1, CCND1, CDK6, ANXA2, MAML3, GREB1L, HSP90AA1, KLF3, RNF217, CALM1, PCK1, GRIN2B, TOP2A, TSC22D1, SLC7A11,
SAMD5, FLNB, ATP8A1, SCD, NAALADL2, FOSL1, FOXP1, ALCAM, CBX3, IRF2BP2, PKM, MYC, SLC20A1, MAML2, PHGR1, PRELID2, PFN1, SLC2A1, TMBIM6, LSAMP, NFIA, TMEM123, SMARCC1, ABR, ZBTB20,
TC2N, S100A10, ROCK2, ATXN1, ATP8B1, ZFP36L2, CLDN7, KRT19, CENPE, EPHB2, MT1X, MECOM, TRABD2A, YWHAZ, ATF7IP, PERP, SAMD12, MUC5B, RPL31, PTCH1, F3, PTPRR, NFIX, SH3RF2, TUBB4B

Set: Cytarabine (hydrochloride)_LS 180
Cytarabine (hydrochloride) perturbation in LS 180 cell line (Tahoe Therapeutics)
